Organism: Homo sapiens
Source: Harmonizome dataset Tahoe Therapeutics Tahoe 100M Perturbation Atlas
Set type: drug perturbation
Association: gene-drug perturbation associations by differential expression of gene following drug perturbation
Measurement: gene expression by RNA-seq

Increased expression (100):
- GAPDH (glyceraldehyde-3-phosphate dehydrogenase)
- KYNU (kynureninase)
- ATP2B1 (ATPase plasma membrane Ca2+ transporting 1)
- SRGAP1 (SLIT-ROBO Rho GTPase activating protein 1)
- PM20D1 (peptidase M20 domain containing 1)
- PABPC1 (poly(A) binding protein cytoplasmic 1)
- ABL2 (ABL proto-oncogene 2, non-receptor tyrosine kinase)
- COL8A1 (collagen type VIII alpha 1 chain)
- PITPNC1 (phosphatidylinositol transfer protein cytoplasmic 1)
- HERC4 (HECT and RLD domain containing E3 ubiquitin protein ligase 4)
- FMNL2 (formin like 2)
- MCL1 (MCL1 apoptosis regulator, BCL2 family member)
- PCBP2 (poly(rC) binding protein 2)
- POTEF (POTE ankyrin domain family member F)
- HSP90AA1 (heat shock protein 90 alpha family class A member 1)
- MCTP1 (multiple C2 and transmembrane domain containing 1)
- ASPH (aspartate beta-hydroxylase)
- HSPD1 (heat shock protein family D (Hsp60) member 1)
- NPM1 (nucleophosmin 1)
- GRAMD1B (GRAM domain containing 1B)
- GBE1 (1,4-alpha-glucan branching enzyme 1)
- DOCK4 (dedicator of cytokinesis 4)
- ZSWIM6 (zinc finger SWIM-type containing 6)
- AKAP13 (A-kinase anchoring protein 13)
- SQSTM1 (sequestosome 1)
- PDLIM5 (PDZ and LIM domain 5)
- DST (dystonin)
- PTEN (phosphatase and tensin homolog)
- FNIP1 (folliculin interacting protein 1)
- SLC2A13 (solute carrier family 2 member 13)
- RPS6 (ribosomal protein S6)
- VIM (vimentin)
- HSP90AB1 (heat shock protein 90 alpha family class B member 1)
- ARIH1 (ariadne RBR E3 ubiquitin protein ligase 1)
- PSD3 (pleckstrin and Sec7 domain containing 3)
- PLEKHA5 (pleckstrin homology domain containing A5)
- HNRNPA1 (heterogeneous nuclear ribonucleoprotein A1)
- CXCL8 (C-X-C motif chemokine ligand 8)
- RPS23 (ribosomal protein S23)
- DCBLD2 (discoidin, CUB and LCCL domain containing 2)
- TGFBR1 (transforming growth factor beta receptor 1)
- EEF2 (eukaryotic translation elongation factor 2)
- RPL23 (ribosomal protein L23)
- DOCK5 (dedicator of cytokinesis 5)
- SMOC1 (SPARC related modular calcium binding 1)
- CHD1 (chromodomain helicase DNA binding protein 1)
- MYOF (myoferlin)
- CTIF (cap binding complex dependent translation initiation factor)
- NUCKS1 (nuclear casein kinase and cyclin dependent kinase substrate 1)
- FNDC3A (fibronectin type III domain containing 3A)
- USP34 (ubiquitin specific peptidase 34)
- VMP1 (vacuole membrane protein 1)
- VCL (vinculin)
- IFIT2 (interferon induced protein with tetratricopeptide repeats 2)
- SLF1 (SMC5/6 complex localization factor 1)
- ATP1B3 (ATPase Na+/K+ transporting subunit beta 3)
- ZEB2 (zinc finger E-box binding homeobox 2)
- PKM (pyruvate kinase M1/2)
- MED13 (mediator complex subunit 13)
- SLC38A2 (solute carrier family 38 member 2)
- RPS8 (ribosomal protein S8)
- CRIM1 (cysteine rich transmembrane BMP regulator 1)
- RPL12 (ribosomal protein L12)
- PRKAA2 (protein kinase AMP-activated catalytic subunit alpha 2)
- AGTPBP1 (ATP/GTP binding carboxypeptidase 1)
- PHLDA1 (pleckstrin homology like domain family A member 1)
- ASTN2 (astrotactin 2)
- FTH1 (ferritin heavy chain 1)
- SERPINE2 (serpin family E member 2)
- B2M (beta-2-microglobulin)
- BPTF (bromodomain PHD finger transcription factor)
- PRKN (parkin RBR E3 ubiquitin protein ligase)
- TPM3 (tropomyosin 3)
- TFPI (tissue factor pathway inhibitor)
- MSN (moesin)
- SFTPA2 (surfactant protein A2)
- BMP6 (bone morphogenetic protein 6)
- RAB7A (RAB7A, member RAS oncogene family)
- FNDC3B (fibronectin type III domain containing 3B)
- SH3KBP1 (SH3 domain containing kinase binding protein 1)
- SMAD2 (SMAD family member 2)
- NBEAL1 (neurobeachin like 1)
- CENPF (centromere protein F)
- RPL36A (ribosomal protein L36a)
- GPC6 (glypican 6)
- CD55 (CD55 molecule (Cromer blood group))
- MAP4K4 (mitogen-activated protein kinase kinase kinase kinase 4)
- ASH1L (ASH1 like histone lysine methyltransferase)
- EXT1 (exostosin glycosyltransferase 1)
- RASAL2 (RAS protein activator like 2)
- GOLGA4 (golgin A4)
- RPS14 (ribosomal protein S14)
- RPS4X (ribosomal protein S4 X-linked)
- ENO1 (enolase 1)
- UBC (ubiquitin C)
- RPS12 (ribosomal protein S12)
- SPAG9 (sperm associated antigen 9)
- NFAT5 (nuclear factor of activated T cells 5)
- IFIT3 (interferon induced protein with tetratricopeptide repeats 3)
- DNER (delta/notch like EGF repeat containing)

Decreased expression (100):
- FN1 (fibronectin 1)
- CYP1B1 (cytochrome P450 family 1 subfamily B member 1)
- PCBP3 (poly(rC) binding protein 3)
- NAMPT (nicotinamide phosphoribosyltransferase)
- ADGRD1 (adhesion G protein-coupled receptor D1)
- TGFBI (transforming growth factor beta induced)
- PDE10A (phosphodiesterase 10A)
- CACNA2D3 (calcium voltage-gated channel auxiliary subunit alpha2delta 3)
- SMYD3 (SET and MYND domain containing 3)
- TPT1 (tumor protein, translationally-controlled 1)
- TENM3 (teneurin transmembrane protein 3)
- NCKAP5 (NCK associated protein 5)
- TBXT (T-box transcription factor T)
- ADAMTS6 (ADAM metallopeptidase with thrombospondin type 1 motif 6)
- PLCB1 (phospholipase C beta 1)
- HSP90B1 (heat shock protein 90 beta family member 1)
- SEMA3A (semaphorin 3A)
- RPH3AL (rabphilin 3A like (without C2 domains))
- HSPA5 (heat shock protein family A (Hsp70) member 5)
- SEMA3D (semaphorin 3D)
- DGKD (diacylglycerol kinase delta)
- WSB1 (WD repeat and SOCS box containing 1)
- TFPI2 (tissue factor pathway inhibitor 2)
- RPL38 (ribosomal protein L38)
- IER3 (immediate early response 3)
- SCD (stearoyl-CoA desaturase)
- AOPEP (aminopeptidase O (putative))
- SPTBN1 (spectrin beta, non-erythrocytic 1)
- IGF1R (insulin like growth factor 1 receptor)
- KDM3A (lysine demethylase 3A)
- ZMYND8 (zinc finger MYND-type containing 8)
- ADGRB3 (adhesion G protein-coupled receptor B3)
- NCOA7 (nuclear receptor coactivator 7)
- RASSF8 (Ras association domain family member 8)
- SERPINB2 (serpin family B member 2)
- TNFRSF19 (TNF receptor superfamily member 19)
- PYGL (glycogen phosphorylase L)
- HLA-B (major histocompatibility complex, class I, B)
- TM4SF1 (transmembrane 4 L six family member 1)
- RANBP17 (RAN binding protein 17)
- GNAS (GNAS complex locus)
- MTHFD1L (methylenetetrahydrofolate dehydrogenase (NADP+ dependent) 1 like)
- RPL13A (ribosomal protein L13a)
- TMX4 (thioredoxin related transmembrane protein 4)
- ALPK2 (alpha kinase 2)
- GDA (guanine deaminase)
- ULK1 (unc-51 like autophagy activating kinase 1)
- PARP4 (poly(ADP-ribose) polymerase family member 4)
- DPP10 (dipeptidyl peptidase like 10)
- OSMR (oncostatin M receptor)
- CRLF2 (cytokine receptor like factor 2)
- PDE3A (phosphodiesterase 3A)
- WARS1 (tryptophanyl-tRNA synthetase 1)
- AGFG1 (ArfGAP with FG repeats 1)
- BRWD3 (bromodomain and WD repeat domain containing 3)
- TMSB4X (thymosin beta 4 X-linked)
- CUL1 (cullin 1)
- AGAP1 (ArfGAP with GTPase domain, ankyrin repeat and PH domain 1)
- SLC25A37 (solute carrier family 25 member 37)
- RHOB (ras homolog family member B)
- STC2 (stanniocalcin 2)
- CDH13 (cadherin 13)
- PDE1A (phosphodiesterase 1A)
- DDX60 (DExD/H-box helicase 60)
- RPL35A (ribosomal protein L35a)
- TGIF1 (TGFB induced factor homeobox 1)
- ITGA2 (integrin subunit alpha 2)
- KDM5B (lysine demethylase 5B)
- CTNND2 (catenin delta 2)
- SORBS2 (sorbin and SH3 domain containing 2)
- RPS3 (ribosomal protein S3)
- ABCC3 (ATP binding cassette subfamily C member 3)
- RBMS3 (RNA binding motif single stranded interacting protein 3)
- ANXA2 (annexin A2)
- DYNC2I1 (dynein 2 intermediate chain 1)
- PTGR1 (prostaglandin reductase 1)
- BLTP2 (bridge-like lipid transfer protein family member 2)
- QPCT (glutaminyl-peptide cyclotransferase)
- RAI14 (retinoic acid induced 14)
- UNC13A (unc-13 homolog A)
- SPOCK1 (SPARC (osteonectin), cwcv and kazal like domains proteoglycan 1)
- RASA3 (RAS p21 protein activator 3)
- SLC16A6 (solute carrier family 16 member 6)
- VDAC1 (voltage dependent anion channel 1)
- PBX1 (PBX homeobox 1)
- ABL1 (ABL proto-oncogene 1, non-receptor tyrosine kinase)
- P4HA2 (prolyl 4-hydroxylase subunit alpha 2)
- RPL6 (ribosomal protein L6)
- OGA (O-GlcNAcase)
- SCN3A (sodium voltage-gated channel alpha subunit 3)
- ABLIM1 (actin binding LIM protein 1)
- SOX6 (SRY-box transcription factor 6)
- TBC1D19 (TBC1 domain family member 19)
- RSL1D1 (ribosomal L1 domain containing 1)
- MAP4 (microtubule associated protein 4)
- SLC25A36 (solute carrier family 25 member 36)
- MARCHF6 (membrane associated ring-CH-type finger 6)
- NTN4 (netrin 4)
- MXI1 (MAX interactor 1, dimerization protein)
- PDE1C (phosphodiesterase 1C)

Gene set: ULK-101_NCI-H460
ULK-101 perturbation in NCI-H460 cell line (Tahoe Therapeutics)
